Set: LJP005 HCC515 24H-GSK-1059615-3.33
Species: Homo sapiens
Database: Enrichr library LINCS L1000 Chem Pert
Set type: genes differentially expressed after treatment with a drug or compound
Resource: https://clue.io/

Up-regulated or higher (90):
- AKAP13 (A-kinase anchoring protein 13)
- ALCAM (activated leukocyte cell adhesion molecule)
- AMIGO2 (adhesion molecule with Ig like domain 2)
- ARL6IP5 (ARF like GTPase 6 interacting protein 5)
- ARMCX1 (armadillo repeat containing X-linked 1)
- ARMCX2 (armadillo repeat containing X-linked 2)
- ARMCX3 (armadillo repeat containing X-linked 3)
- ARMCX6 (armadillo repeat containing X-linked 6)
- ATF4 (activating transcription factor 4)
- BCAM (basal cell adhesion molecule (Lutheran blood group))
- BCL11A (BCL11 transcription factor A)
- BEX4 (brain expressed X-linked 4)
- CAMLG (calcium modulating ligand)
- CCNG2 (cyclin G2)
- CD52 (CD52 molecule)
- CD9 (CD9 molecule)
- CDK19 (cyclin dependent kinase 19)
- CHI3L1 (chitinase 3 like 1)
- COL1A1 (collagen type I alpha 1 chain)
- COL1A2 (collagen type I alpha 2 chain)
- COL3A1 (collagen type III alpha 1 chain)
- COL4A5 (collagen type IV alpha 5 chain)
- DDX17 (DEAD-box helicase 17)
- DEPP1 (DEPP autophagy regulator 1)
- DNAJB2 (DnaJ heat shock protein family (Hsp40) member B2)
- FAM114A1 (family with sequence similarity 114 member A1)
- FKBP1B (FKBP prolyl isomerase 1B)
- FN1 (fibronectin 1)
- FOXO4 (forkhead box O4)
- GRN (granulin precursor)
- GSN (gelsolin)
- H2AC6 (H2A clustered histone 6)
- H2BC5 (H2B clustered histone 5)
- HDAC6 (histone deacetylase 6)
- HEBP1 (heme binding protein 1)
- HGSNAT (heparan-alpha-glucosaminide N-acetyltransferase)
- HMOX1 (heme oxygenase 1)
- HSP90B1 (heat shock protein 90 beta family member 1)
- IDS (iduronate 2-sulfatase)
- IFI6 (interferon alpha inducible protein 6)
- IRF9 (interferon regulatory factor 9)
- ISG15 (ISG15 ubiquitin like modifier)
- ISG20 (interferon stimulated exonuclease gene 20)
- KLHL24 (kelch like family member 24)
- LAMP2 (lysosome associated membrane protein 2)
- LOC399491
- LTBP2 (latent transforming growth factor beta binding protein 2)
- MAN1A1 (mannosidase alpha class 1A member 1)
- MX1 (MX dynamin like GTPase 1)
- MYO1D (myosin ID)
- NAV2 (neuron navigator 2)
- NFE2L1 (NFE2 like bZIP transcription factor 1)
- NPIPA1 (nuclear pore complex interacting protein family member A1)
- NUPR1 (nuclear protein 1, transcriptional regulator)
- OAS2 (2'-5'-oligoadenylate synthetase 2)
- OLFML2A (olfactomedin like 2A)
- P4HTM (prolyl 4-hydroxylase, transmembrane)
- PCK2 (phosphoenolpyruvate carboxykinase 2, mitochondrial)
- PDGFD (platelet derived growth factor D)
- PKD1P1 (polycystin 1, transient receptor potential channel interacting pseudogene 1)
- PLCB1 (phospholipase C beta 1)
- PLCB4 (phospholipase C beta 4)
- POSTN (periostin)
- PPL (periplakin)
- RHOB (ras homolog family member B)
- RPS6KA2 (ribosomal protein S6 kinase A2)
- SAT1 (spermidine/spermine N1-acetyltransferase 1)
- SCPEP1 (serine carboxypeptidase 1)
- SEC14L1 (SEC14 like lipid binding 1)
- SGCE (sarcoglycan epsilon)
- SH3BGRL (SH3 domain binding glutamate rich protein like)
- SLC2A10 (solute carrier family 2 member 10)
- SLC7A11 (solute carrier family 7 member 11)
- SOS2 (SOS Ras/Rho guanine nucleotide exchange factor 2)
- SPARC (secreted protein acidic and cysteine rich)
- STK38L (serine/threonine kinase 38 like)
- SULF1 (sulfatase 1)
- SYT17 (synaptotagmin 17)
- TCF4 (transcription factor 4)
- TPP1 (tripeptidyl peptidase 1)
- TPST2 (tyrosylprotein sulfotransferase 2)
- TRIM22 (tripartite motif containing 22)
- TRPS1 (transcriptional repressor GATA binding 1)
- TSC22D3 (TSC22 domain family member 3)
- UBE2J1 (ubiquitin conjugating enzyme E2 J1)
- UCHL1 (ubiquitin C-terminal hydrolase L1)
- UGDH (UDP-glucose 6-dehydrogenase)
- WDTC1 (WD and tetratricopeptide repeats 1)
- WIF1 (Wnt inhibitory factor 1)
- ZC2HC1A (zinc finger C2HC-type containing 1A)

Down-regulated or lower (88):
ACE2, ADRB2, AK4, ALDH1A3, BOP1, C1QBP, CCL2, CCND2, CD320, CDC25A, CDC6, CDC7, CENPU, CKB, CSE1L, CXCL1, CXCL5, CXCL8, DTL, EDNRB, EIF2S1, EIF5A, FABP7, FEN1, FGFR3,
FKBP14, FOSL1, G0S2, GALE, GINS1, GINS2, GNG12, HELLS, HK2, HNRNPAB, HPRT1, IFRD2, IGFBP3, IL13RA2, IL32, IMPA2, ITGA6, ITM2A, LTF, LYZ, MAK16, MCM10, MCM3, MCM4, MCM5,
MCM6, MCM7, MELK, NLGN4X, NOLC1, NR2F2, PAICS, PCNA, PDSS1, PDZK1, PGM1, PNO1, PNP, POLD2, PPARG, PPIF, PSMG1, PSPH, RFC2, RRM2, SFRP1, SHCBP1, SLC3A1, SLCO4A1, SORD,
SRM, STK17A, STUB1, SUV39H1, TCN1, TFDP1, TIAM1, TIMELESS, TSPAN8, TYMS, USP1, VRK1, ZWINT
